Organism: Homo sapiens
Source: Enrichr library LINCS L1000 Chem Pert
Set type: genes differentially expressed after treatment with a drug or compound
Resource: https://clue.io/

Up-regulated or higher (124):
AASS ACTB ADAMTS8 ADCYAP1 ADH5 ADRA2B AKIRIN2-AS1 AKR1A1 AKT1 ALDH1A3 ALG12 APEH API5 APIP APOE ARHGAP12 ARHGAP32 ARHGAP33 ARHGEF3 ARID4B ASIC2 ATP5MJ ATRAID ATXN2L B9D2
C11orf71 C1QL1 C2CD5 CACNA1I CAPN10 CAPRIN1 CCDC144A CCDC59 CCND1 CDC14A CDKN2D CEP68 CEP72 CFH CLEC7A CLOCK CLU COPZ1 DBP DIMT1 DIO3 DNAJC6 DPM2 DPYSL4 DTNA
EIF5A EPCAM ETAA1 F3 GCFC2 GYG2 HAVCR1 HAX1 HBB HLF HNRNPA3 HTR3A ICAM2 IER3IP1 IFNA14 IGHM IL12A IL22RA1 IPO9 IQGAP1 ISG20L2 JPT2 JUN LILRB3 LMO4
MEST MIA2 MNAT1 NARS1 NPEPL1 NRP1 ORC1 PCLAF PDE4DIP PKLR PKP3 PLCE1 PLS1 POLD4 PPFIBP2 PPIA PPIL2 PPP1R14B PPP2R5B PRCP PTGDR PTK2B PTPN22 RAB21 RASA1
REEP4 RNMT RPA1 RREB1 SERPINB13 SIRT3 SLC30A10 SOX11 SPTAN1 SRCAP ST8SIA3 TAF4 TCF12 TFDP2 TM4SF1 TMEM97 TNFRSF11B ULBP1 WFDC8 WNT7A WSB1 WSB2 XK ZC3H7B

Down-regulated or lower (57):
- ACSL5 (acyl-CoA synthetase long chain family member 5)
- ADAMTS2 (ADAM metallopeptidase with thrombospondin type 1 motif 2)
- ADAMTS6 (ADAM metallopeptidase with thrombospondin type 1 motif 6)
- APC2 (APC regulator of Wnt signaling pathway 2)
- ARHGAP35 (Rho GTPase activating protein 35)
- ASIC1 (acid sensing ion channel subunit 1)
- ATRN (attractin)
- BMP1 (bone morphogenetic protein 1)
- C19orf53 (chromosome 19 open reading frame 53)
- C6orf62 (chromosome 6 open reading frame 62)
- CASP3 (caspase 3)
- CBLB (Cbl proto-oncogene B)
- CDC25A (cell division cycle 25A)
- CDC42 (cell division cycle 42)
- CETN3 (centrin 3)
- CNGB1 (cyclic nucleotide gated channel subunit beta 1)
- CNTNAP1 (contactin associated protein 1)
- COPB2 (coat protein complex I subunit beta 2)
- CORO1A (coronin 1A)
- CYB5B (cytochrome b5 type B)
- DICER1 (dicer 1, ribonuclease III)
- DLK2 (delta like non-canonical Notch ligand 2)
- DPF2 (double PHD fingers 2)
- DPP6 (dipeptidyl peptidase like 6)
- EED (embryonic ectoderm development)
- EFCAB14 (EF-hand calcium binding domain 14)
- EML3 (EMAP like 3)
- FKBP4 (FKBP prolyl isomerase 4)
- GNB1 (G protein subunit beta 1)
- GUCY1A1 (guanylate cyclase 1 soluble subunit alpha 1)
- HADHA (hydroxyacyl-CoA dehydrogenase trifunctional multienzyme complex subunit alpha)
- HAND2 (heart and neural crest derivatives expressed 2)
- HLA-DPA1 (major histocompatibility complex, class II, DP alpha 1)
- HLA-DRA (major histocompatibility complex, class II, DR alpha)
- HRH4 (histamine receptor H4)
- ILRUN (inflammation and lipid regulator with UBA-like and NBR1-like domains)
- MACF1 (microtubule actin crosslinking factor 1)
- MBNL2 (muscleblind like splicing regulator 2)
- MTFR1 (mitochondrial fission regulator 1)
- OPLAH (5-oxoprolinase, ATP-hydrolysing)
- PAK4 (p21 (RAC1) activated kinase 4)
- PGRMC1 (progesterone receptor membrane component 1)
- PLEKHM1 (pleckstrin homology and RUN domain containing M1)
- PRKACA (protein kinase cAMP-activated catalytic subunit alpha)
- PSMG1 (proteasome assembly chaperone 1)
- PTK2 (protein tyrosine kinase 2)
- QTGAL (queuosine-tRNA galactosyltransferase)
- QTMAN (queuosine-tRNA mannosyltransferase)
- RAB11B (RAB11B, member RAS oncogene family)
- RAI14 (retinoic acid induced 14)
- RXYLT1 (ribitol xylosyltransferase 1)
- SEC61A2 (SEC61 translocon subunit alpha 2)
- SHB (SH2 domain containing adaptor protein B)
- SMNDC1 (survival motor neuron domain containing 1)
- SNTB2 (syntrophin beta 2)
- TENT4A (terminal nucleotidyltransferase 4A)
- ZNF91 (zinc finger protein 91)

Gene set: CPC014 VCAP 24H-cc-100-10.0
